Organism: Mus musculus
Source: PTMsigDB
Category: sites that change under a treatment, curated by PhosphoSitePlus

Proteins with sites that go up (3):
- Mapk1 (mitogen-activated protein kinase 1): T183 up; Y185 up; PMID 16908410, 18045912
- Mapk3 (mitogen-activated protein kinase 3): T203 up; Y205 up; PMID 16908410, 18045912
- Ppp1r1b (protein phosphatase 1, regulatory inhibitor subunit 1B): S130 up; T75 up; PMID 11572969, 12223474

Signature: DHPG
